# Genes Up-Regulated In Friedreich Ataxia Markers In Human Blood GSE30933

Organism: Homo sapiens
Source: Enrichr library HDSigDB Human 2021
Set type: gene signatures collected for Huntington's disease research
Resource: https://www.hdinhd.org/

Genes (397):
MAPK13, CFP, CACNA2D3, TPCN1, SLC11A1, PYCARD, SDR39U1, KCNA3, DMXL2, SIGLECL1, GPBAR1, EHMT1, SLC25A34, MSR1, CLEC2D, PPDPF, TPD52L2, FUCA1, SLFN5, CD3G, MERTK, SMAD6, FZD2, H4C16, IFI30,
H4C3, TST, ASAH1, SMPDL3A, EMP1, LAIR2, ASGR2, PTTG1IP, HPS3, RARRES1, CD8B, ID2, SLC29A3, NAGK, ID3, PLXNC1, IP6K2, DHRS9, ALDH3B1, MYO7A, FYN, SLC6A6, CLMN, CLEC3B, HEXB,
NSUN5P2, SDS, TM4SF19, TAGLN, SIGLEC24P, CDC14C, SPATA20, RNPEP, TMUB2, MRC1, TCEAL9, LRRC25, RNASE4, ADAP2, MPP1, IL6R, CDK11A, BMP2K, PGAM4, THEM6, TREM2, TUBB6, BEST1, SLC26A6, MANBA,
WRNIP1, TMEM86A, SCARB1, GPR162, SLC35F6, MFGE8, OSBPL1A, OGFRL1, GAA, CUEDC1, RGS12, H4C12, NAPRT, RAB3IL1, DOK2, TIA1, CD82, ZNF467, TMEM163, LILRA5, ACTB, CD9, ZP3, SLX1B, CTSL,
PILRB, IER5L, PLEKHB2, GLIPR1, NCF4, YIF1B, GMPR, CELF6, SIRPG, TAGAP, PDPK1, TLR4, B4GAT1, ITSN1, TOR1B, SEMA4A, PHACTR1, H4C5, HMBS, SLX1A, LSP1, DUSP1, ANXA2P2, CARD19, SLC43A2,
OSGIN1, PIK3R5, MMP19, PIGQ, LTBR, MARCHF1, DOK3, SCAMP2, CSF3R, AMD1, LGMN, OPN3, AMFR, H4C9, SLC25A19, EPHB2, H4C8, DPP7, THBS1, DRC10, DAGLA, RRBP1, GLE1, CCM2, PAX8,
CD300A, BEX3, PDGFRL, NOG, ATP6V0C, CRTAP, ECD, SLC49A3, DERPC, CEP68, NUPR1, COMT, MITF, CTSV, SULT1A3, BRMS1, RB1, TMEM138, RENBP, FBXO9, ANXA5, ALOX5, CNPY3, SULT1A1, MCOLN1,
CTSD, WBP1L, TSPAN32, TCN2, TPST2, CCS, LPAR6, VPS16, RELA, SAMD4A, WASHC2A, TRPM4, PKD2L1, HS3ST2, FXYD6P3, ACOT9, PDPK2P, MAX, CDH23, H4C1, RRAGD, B3GNT8, PLBD2, SULT1A4, GNA12,
CHTF8, FXYD6, SDSL, ABHD11, NREP, GBGT1, BIRC2, HM13, TNFRSF21, HOMER3, ITGA5, SGMS1, PRPF6, NRBP2, APOBR, AGAP3, H4C11, ZFAND6, TMEM175, SNRPN, SLC33A2, SLC11A2, SIRPB1, LMNA, PMP22,
DDAH2, ACOT2, IL10, TOB1, EMILIN2, EEPD1, CLDN23, RAD21, SLC37A2, SLC47A2, LEP, ITGB1, TSC22D3, RNASE6, QKI, CTNNB1, BMF, SIGLEC1, GIT2, GSTM3, PLD3, RAB20, H4C13, MGLL, SHFL,
ADORA3, SAMHD1, DHDH, USF2, WASHC2C, TCIRG1, TEPSIN, PHYKPL, ATP6V0A1, ABCC5, ABHD12, PTPRC, NSUN5, CD84, ST3GAL1, PECAM1, H4C4, CDC14B, OLIG1, RP2, MOB3A, ARHGAP30, MDFIC, ADORA2B, SLC2A8,
SULT1A2, LY86, RNASE1, ACTG1, PLOD1, TMEM205, SKAP2, CPQ, TMEM71, ARID3A, TBC1D2, TYROBP, SLC26A11, SNX24, TIMP1, GALK1, GRB2, ENTPD6, AXL, MS4A4E, RASAL1, CAMKK2, SLC27A1, GRINA, DUSP10,
H4C15, AVPI1, NINJ1, TYMP, CXCR4, TSPAN4, ACP5, DPEP2, LTB4R, METRNL, PFKFB4, RPS6KA2, DAB2, JAML, SLC67A1, ALG1L2, H4C6, AGPAT2, LRSAM1, GAS2L3, LAIR1, SLC47A1, H4C14, SFT2D3, FCGRT,
TTYH2, ACOT1, RIPK3, LGALS1, HESX1, SLC3A2, TPRA1, GPX1, GET4, ARHGAP27, SF3B1, EGR1, PLIN2, CD14, CAT, DCXR, PNKD, HAMP, CSTB, PLA2G15, SHB, KIAA0930, RCN3, ECM1, FOS,
PAQR4, ADA, MLPH, MACROH2A1, ALG1, CDK5RAP3, SLC7A8, RASSF4, CYSLTR1, IER3, SSH1, VRK3, DUSP6, CD8B2, CDK11B, C5AR1, CD151, CYTH4, MS4A4A, PLPP3, CPEB4, CIMAP1B, ADAM15, SPTLC1, SNURF,
TM6SF1, CHST13, TP53I13, ANXA2, NPL, STMN3, LRCH4, JUP, H4C2, CREG1, NAMPT, HS3ST1, IRF2BP2, RASSF5, ATP6V0D1, ATG7, APLP2, GRN, UBL7, CMKLR1, PGAM1, LOXL3

Study: GSE30933
